Gene set: CRCGN014_HEPG2_3H:I08
Species: Homo sapiens
Database: Harmonizome dataset Carcinogenome Chemical Perturbation Carcinogenicity Signatures
Description: 2,4,5-trimethylaniline 21.52 um perturbation at 3 h in HEPG2 (Carcinogenome)
Set type: small molecule perturbation
Association: gene-small molecule perturbation associations by differential expression of gene following small molecule perturbation
Measurement: gene expression by L1000 assay

Increased expression (27):
MLLT11, UBQLN2, CARMIL1, PPARG, MAP7, E2F2, CLPX, NUDT9, STIMATE, NOTCH1, DCUN1D4, ABHD6, CHN1, GSTZ1, GPER1, NFATC4, EPHB2, INPP4B, NOSIP, PIH1D1, VGLL4, CYCS, ANGPTL2, SHB, GPATCH8,
C2CD2, COPS7A

Decreased expression (20):
- ZNF586 (zinc finger protein 586)
- PCNA (proliferating cell nuclear antigen)
- FAIM (Fas apoptotic inhibitory molecule)
- ARID5B (AT-rich interaction domain 5B)
- HACD3 (3-hydroxyacyl-CoA dehydratase 3)
- CCNB2 (cyclin B2)
- TLR4 (toll like receptor 4)
- FGFR4 (fibroblast growth factor receptor 4)
- CNDP2 (carnosine dipeptidase 2)
- MAP4K4 (mitogen-activated protein kinase kinase kinase kinase 4)
- SPAG4 (sperm associated antigen 4)
- IARS2 (isoleucyl-tRNA synthetase 2, mitochondrial)
- NRIP1 (nuclear receptor interacting protein 1)
- OXA1L (OXA1L mitochondrial inner membrane insertase)
- SUPV3L1 (Suv3 like RNA helicase)
- REEP5 (receptor accessory protein 5)
- DNMT3A (DNA methyltransferase 3 alpha)
- SLC7A5 (solute carrier family 7 member 5)
- COPG1 (coat protein complex I subunit gamma 1)
- IPO13 (importin 13)
